Organism: Homo sapiens
Source: Harmonizome dataset NIBR DRUG-seq U2OS MoA Box Gene Expression Profiles
Set type: drug perturbation
Association: gene-drug perturbation associations by differential expression of gene following drug perturbation
Measurement: gene expression by RNA-seq

Increased expression (87):
HSPB1, DTYMK, RPL36, CSNK2B, THOC6, VPS28, COX8A, CDC20, SNRPB, RPL13A, RPS28, MVP, NDUFA3, RPL18, GAPDH, TSPO, UXT, TUBB, RHOG, HSD17B10, ADRM1, CCNI, RPS27, RPL18A, NAA38,
PHPT1, RPLP1, LGALS1, SSR4, NDUFB7, SLC3A2, TMEM258, RPS15, TMEM147, MT1E, BLOC1S1, S100A9, NDUFA11, S100A11, IFITM3, RPL41, CARD19, HDGFL2, SCAND1, IMPDH2, RPS5, UBB, ECI1, A1BG, UBA52,
PAXX, EIF5AL1, UQCC2, SNX8, LCMT1, PKMYT1, TMEM160, RABAC1, RPL28, KRT17, RPS9, CLTA, RPL37, ETHE1, TRAPPC1, MZT2B, NSMCE1, RPL37A, KCNT1, SELENOW, UBC, YIF1B, NDUFA13, TIMP1, PNKD,
MYL2, CUEDC1, S100A6, C19orf33, COX6B1, TUFM, NAXE, RPS18, RPL38, CIAO2B, DDAH2, PRDX5

Decreased expression (29):
- CDK14 (cyclin dependent kinase 14)
- SRSF9 (serine and arginine rich splicing factor 9)
- SRSF2 (serine and arginine rich splicing factor 2)
- EIF4G2 (eukaryotic translation initiation factor 4 gamma 2)
- RXYLT1 (ribitol xylosyltransferase 1)
- EID1 (EP300 interacting inhibitor of differentiation 1)
- TPM1 (tropomyosin 1)
- TMEM268 (transmembrane protein 268)
- NDN (necdin, MAGE family member)
- PTMA (prothymosin alpha)
- ZWILCH (zwilch kinetochore protein)
- TMEM185B (transmembrane protein 185B)
- LRRC37B (leucine rich repeat containing 37B)
- RPL11 (ribosomal protein L11)
- CAPN2 (calpain 2)
- PTGES3 (prostaglandin E synthase 3)
- HNRNPAB (heterogeneous nuclear ribonucleoprotein A/B)
- YWHAH (tyrosine 3-monooxygenase/tryptophan 5-monooxygenase activation protein eta)
- LAMTOR3 (late endosomal/lysosomal adaptor, MAPK and MTOR activator 3)
- LAPTM4B (lysosomal protein transmembrane 4 beta)
- PTCD3 (pentatricopeptide repeat domain 3)
- TXNRD3 (thioredoxin reductase 3)
- TUBB6 (tubulin beta 6 class V)
- RBM3 (RNA binding motif protein 3)
- PSMD7 (proteasome 26S subunit, non-ATPase 7)
- VEZF1 (vascular endothelial zinc finger 1)
- PPP2CB (protein phosphatase 2 catalytic subunit beta)
- NFKBIA (NFKB inhibitor alpha)
- ETV5 (ETS variant transcription factor 5)

Set: CA-31-EL19_1uM
Dose=1uM, 1-((2,6-Difluorophenyl)sulfonyl)-4-(2,3-dihydro-1,4-benzodioxin-6-ylsulfonyl)piperazine, Activator of human pyruvate kinase M2 targeting PKLR, PKM (Novartis, 25210493)
Link: https://pubchem.ncbi.nlm.nih.gov/compound/25210493
